Organism: Homo sapiens
Source: CM4AI KOLF21J CRISPRi Gene Perturbation Atlas, Harmonizome

Up-regulated genes (244):
ABCA12, ABCA13, ABCA8, ABHD3, ACACB, ACOT1, ACTL10, ADAD1, AKAP3, ALDH3B2, ALG13, AMER2, ANGPTL4, AOC3, APLNR, APOBEC1, ARPC4, ATXN3, B3GNT8, BCL2L15, BNIP5, BSND, BTBD16, C11orf86, C11orf91,
C2CD4A, C4BPA, C8orf89, CAAP1, CABP5, CACNA1S, CCDC142, CCDC183, CCDC27, CCDC42, CCNB3, CCR8, CCR9, CD8B, CEP162, CEP295NL, CEP43, CLDN16, CLEC18C, CLEC4A, COL4A6, CRLF2, CTNNB1, CTRC, CTXND1,
CXCL2, CXorf58, CYP4F12, CYP4X1, DENND2D, DMRT1, DND1, DOK7, DPPA3, EBI3, EDN2, EIF3CL, ELF2, ELMOD2, EMP1, ENAH, ENTPD8, EPHB3, ETV2, EXOC3L1, F5, FAM90A26, FIRRM, FMO2, FMR1NB,
FOXQ1, FYB1, GAD2, GAL3ST2, GCM2, GCOM1, GJA9, GJD2, GNG5, GOLGA8O, GPR156, GPR26, GPR37L1, GPR52, GPR68, GPT, GRIN3A, GRIN3B, GRM6, GRP, HADH, HAO2, HBE1, HLA-B, HLF,
HNF4A, HPX, HSD17B12, HSPB7, HTR1B, ICAM5, IFNL4, IGF2BP2, IGFL4, IL18R1, IL2RB, INSYN1, INVS, IQSEC1, JMJD7, KDM4A, KDM5C, KLF5, KLHDC1, KLK7, KRT222, LDHC, LGSN, LMNTD1, LPA,
LRRC57, MAGEB17, MAGED4, MAGEE1, MAP9, MAS1, MID1, MMRN1, MRC1, MSX1, MSX2, MTERF4, MTFP1, NDUFS2, NECTIN4, NKAPD1, NKX3-1, NOD2, NOL4L, NPIPB9, NPY2R, NR1I3, NUTM2F, OAZ2, OLAH,
OOSP3, OR2D2, OR56A3, OR7C1, PAX9, PCDHB10, PCDHB8, PCDHGB5, PDCD1, PDE4C, PGBDF, PGLYRP2, PHF21A, PIGG, PITX1, PKD1L3, PLVAP, PNMA6F, POF1B, POLN, POU2AF1, PRKRA, PRR4, PRSS50, PTH2,
PTPN20, RALGAPA1, RBP4, RNF183, SAMD15, SAPCD1, SEC16A, SERPINA10, SERPINB8, SFXN3, SHOX, SLC16A11, SLC25A45, SLC28A1, SLC30A4, SLC46A2, SLC9A2, SOHLH1, SOX3, SPACA3, SPATA4, SPATA6, SPI1, SPINK14, SPMIP9,
SRD5A1, SRRM4, ST18, STAB1, STMND1, SUB1, SUCO, SYNE3, SYNGR4, SYNM, SYTL4, TAPT1, TCHP, TGM2, THRSP, THY1, TKTL1, TLR6, TMCO2, TMEM238L, TMIGD2, TMIGD3, TMPRSS12, TPPP, TRIM73,
TSHZ1, TTC8, TXNDC2, TXNIP, UBE2V1, UHRF2, USPL1, VKORC1, VNN1, WDR27, WDR93, ZCWPW1, ZIM3, ZNF146, ZNF224, ZNF441, ZNF575, ZNF836, ZSCAN23

Silenced gene: FZR1
